CPC008 HEPG2 6H-BRD-K58853583-10.0
Homo sapiens, Enrichr library LINCS L1000 Chem Pert

Set type: genes differentially expressed after treatment with a drug or compound
Resource: https://clue.io/

Up-regulated or higher (112):
- PGRMC1 (progesterone receptor membrane component 1)
- ITGA2B (integrin subunit alpha 2b)
- BCLAF1 (BCL2 associated transcription factor 1)
- CAPZA2 (capping actin protein of muscle Z-line subunit alpha 2)
- DNAH6 (dynein axonemal heavy chain 6)
- CHML (CHM like Rab escort protein)
- CEACAM21 (CEA cell adhesion molecule 21)
- ARHGEF6 (Rac/Cdc42 guanine nucleotide exchange factor 6)
- CTRB2 (chymotrypsinogen B2)
- APOA1 (apolipoprotein A1)
- TAF4 (TATA-box binding protein associated factor 4)
- FAM114A2 (family with sequence similarity 114 member A2)
- HFE (homeostatic iron regulator)
- ATN1 (atrophin 1)
- CASP1 (caspase 1)
- PNLIPRP2 (pancreatic lipase related protein 2 (gene/pseudogene))
- HMG20B (high mobility group 20B)
- BAZ2A (bromodomain adjacent to zinc finger domain 2A)
- ITGA5 (integrin subunit alpha 5)
- MAP3K3 (mitogen-activated protein kinase kinase kinase 3)
- ENDOU (endonuclease, poly(U) specific)
- TCF25 (TCF25 ribosome quality control complex subunit)
- PPP2R5D (protein phosphatase 2 regulatory subunit B'delta)
- CREBBP (CREB binding lysine acetyltransferase)
- LOX (lysyl oxidase)
- MIS18A (MIS18 kinetochore protein A)
- ITGA6 (integrin subunit alpha 6)
- NPR2 (natriuretic peptide receptor 2)
- ZNF821 (zinc finger protein 821)
- ENPP1 (ectonucleotide pyrophosphatase/phosphodiesterase 1)
- DDX28 (DEAD-box helicase 28)
- DTNA (dystrobrevin alpha)
- MAP2K7 (mitogen-activated protein kinase kinase 7)
- APOE (apolipoprotein E)
- WSB1 (WD repeat and SOCS box containing 1)
- ARL6IP1 (ARL6 interacting reticulophagy regulator 1)
- SMAD3 (SMAD family member 3)
- AOX1 (aldehyde oxidase 1)
- BAHCC1 (BAH domain and coiled-coil containing 1)
- ATG3 (autophagy related 3)
- ARFGAP1 (ARF GTPase activating protein 1)
- ZNF148 (zinc finger protein 148)
- LOC644450
- HEATR1 (HEAT repeat containing 1)
- LAMP5 (lysosome associated membrane protein 5)
- ITCH (itchy E3 ubiquitin protein ligase)
- BATF (basic leucine zipper ATF-like transcription factor)
- EIF6 (eukaryotic translation initiation factor 6)
- FAM234B (family with sequence similarity 234 member B)
- C11orf58 (chromosome 11 open reading frame 58)
- NALF2 (NALCN channel auxiliary factor 2)
- ICAM2 (intercellular adhesion molecule 2)
- CCNC (cyclin C)
- BCAS1 (brain enriched myelin associated protein 1)
- LOC100508797
- KNG1 (kininogen 1)
- BIK (BCL2 interacting killer)
- KHDC4 (KH domain containing 4, pre-mRNA splicing factor)
- ATXN7L1 (ataxin 7 like 1)
- CCHCR1 (coiled-coil alpha-helical rod protein 1)
- BLVRB (biliverdin reductase B)
- ARRB2 (arrestin beta 2)
- CAPG (capping actin protein, gelsolin like)
- CCDC22 (CCC complex scaffolding subunit CCDC22)
- ARPC2 (actin related protein 2/3 complex subunit 2)
- RENBP (renin binding protein)
- CALU (calumenin)
- ARL4C (ARF like GTPase 4C)
- HUS1 (HUS1 checkpoint clamp component)
- HLTF (helicase like transcription factor)
- GGPS1 (geranylgeranyl diphosphate synthase 1)
- APLP2 (amyloid beta precursor like protein 2)
- CACNA1C (calcium voltage-gated channel subunit alpha1 C)
- GCNT2 (glucosaminyl (N-acetyl) transferase 2 (I blood group))
- HEMK1 (HemK methyltransferase 1, mitochondrial release factors N(5)-glutamine)
- CDC14B (cell division cycle 14B)
- B4GALT4 (beta-1,4-galactosyltransferase 4)
- IL16 (interleukin 16)
- OSM (oncostatin M)
- ATP1B2 (ATPase Na+/K+ transporting subunit beta 2)
- CLDN7 (claudin 7)
- HTT (huntingtin)
- COIL (coilin)
- HEBP1 (heme binding protein 1)
- DNAI2 (dynein axonemal intermediate chain 2)
- ZNF329 (zinc finger protein 329)
- ADRA1A (adrenoceptor alpha 1A)
- TBC1D1 (TBC1 domain family member 1)
- CACNG5 (calcium voltage-gated channel auxiliary subunit gamma 5)
- EBF2 (EBF transcription factor 2)
- CHI3L1 (chitinase 3 like 1)
- SYK (spleen associated tyrosine kinase)
- HAVCR1 (hepatitis A virus cellular receptor 1)
- ETS2 (ETS proto-oncogene 2, transcription factor)
- NIPSNAP1 (nipsnap homolog 1)
- NKAPD1 (NKAP domain containing 1)
- EXT2 (exostosin glycosyltransferase 2)
- HLF (HLF transcription factor, PAR bZIP family member)
- CACNB1 (calcium voltage-gated channel auxiliary subunit beta 1)
- COX7C (cytochrome c oxidase subunit 7C)
- PVR (PVR cell adhesion molecule)
- XPNPEP2 (X-prolyl aminopeptidase 2)
- CMTM6 (CKLF like MARVEL transmembrane domain containing 6)
- NFKBIB (NFKB inhibitor beta)
- APOO (apolipoprotein O)
- CCND3 (cyclin D3)
- CACNG4 (calcium voltage-gated channel auxiliary subunit gamma 4)
- DNTTIP2 (deoxynucleotidyltransferase terminal interacting protein 2)
- DCHS2 (dachsous cadherin-related 2)
- CLIC1 (CLIC family member 1)
- F8 (coagulation factor VIII)
- CITED2 (Cbp/p300 interacting transactivator with ED-rich tail 2)

Down-regulated or lower (148):
DDAH2 EVA1B DNAI1 MTCL1 COG7 CTBP2 FGFR2 TRPV6 PPOX OXA1L TRIB1 CCZ1 AP3S2 DDX18 ARF1 DUSP7 SRSF11 RBFOX1 ADO UBR5 CHRNA1 SPINK2 APH1A ALDH1A2 DEFB1
KCNC3 DDX3X CDC45 SRPK3 CACNA1G ADIPOR2 GPATCH3 IDS CTNNA1 CASP3 BMP15 PRP4K IPO13 ADNP IL1B BMP4 CREM DPY19L1 GAD1 DLG5 DBH TRIB3 PRG4 ICAM3 CAMSAP2
GATA3 TBC1D31 PPP1R17 CD33 SLC22A1 JADE2 FFAR2 DNAJC8 TFDP1 EEF1E1 RPL18 TDRD3 DCUN1D2 SOD2 RFPL2 CPT2 CD46 NRAS BHMT GART SRC RERGL GDPD5 NR1I2 BTF3P11
KRT10 CDC20 ACKR2 GRIN1 TCF3 CLBA1 KCNJ5 HDGFL3 EHD3 CHRM3 TNFRSF4 CCT8L2 SLC30A10 CYP4A11 COQ8A PPIL2 EDA2R KCNF1 ARHGAP33 PAPPA SLC3A2 VAPB DCT CDH6 LARP4
DR1 FPR3 DNAJC16 FAM13A DIAPH3 ETFB CALM1 LOXL1 CKS2 FSHB WASHC4 ACOX3 ZNF324 APPBP2 CAPZB GPER1 PROS1 MIF HSPA1A CYP39A1 BABAM2 CALB2 APOOL CYP2A7P1 CDK6
NPRL2 ARHGAP32 RASGRP2 H3C8 SSTR3 CEP85 ANAPC5 FLT1 DUSP4 DCTN4 EPB41L1 RITA1 DENND2A DNAH9 MYO10 INPP5D CCDC28A AQP5 FST H3C11 CASP6 CCDC28B PLXNA1
